Organism: Homo sapiens
Source: Enrichr library LINCS L1000 Chem Pert
Set type: genes differentially expressed after treatment with a drug or compound
Resource: https://clue.io/

Up-regulated or higher (31):
- ABHD5 (abhydrolase domain containing 5, lysophosphatidic acid acyltransferase)
- ADM (adrenomedullin)
- AMBN (ameloblastin)
- BICC1 (BicC family RNA binding protein 1)
- CACNA1I (calcium voltage-gated channel subunit alpha1 I)
- CD247 (CD247 molecule)
- CD6 (CD6 molecule)
- CHIC2 (cysteine rich hydrophobic domain 2)
- CREBL2 (cAMP responsive element binding protein like 2)
- CYP3A43 (cytochrome P450 family 3 subfamily A member 43)
- DHRS12 (dehydrogenase/reductase 12)
- DSCR4 (Down syndrome critical region 4)
- DUSP10 (dual specificity phosphatase 10)
- DVL2 (dishevelled segment polarity protein 2)
- ERG (ETS transcription factor ERG)
- FBXW10B (F-box and WD repeat domain containing 10B)
- FSTL3 (follistatin like 3)
- HLA-DOA (major histocompatibility complex, class II, DO alpha)
- IGFBP1 (insulin like growth factor binding protein 1)
- IGFBP2 (insulin like growth factor binding protein 2)
- ITGA8 (integrin subunit alpha 8)
- PDIA6 (protein disulfide isomerase family A member 6)
- PKLR (pyruvate kinase L/R)
- PLCB3 (phospholipase C beta 3)
- PSME3IP1 (proteasome activator subunit 3 interacting protein 1)
- REEP4 (receptor accessory protein 4)
- RNPS1 (RNA binding protein with serine rich domain 1)
- SLC35A1 (solute carrier family 35 member A1)
- SPAG4 (sperm associated antigen 4)
- TOMM70 (translocase of outer mitochondrial membrane 70)
- ZNF821 (zinc finger protein 821)

Down-regulated or lower (55):
AGRN HTR5A TBC1D16 HAVCR1 PPP1R7 ACAA2 P2RY2 LCN2 ATP2B1 PCLAF ITGA2B AGER CTSE KLHL27 NEU2 MFSD1 NR0B1 FSD1 COL11A1 NRIP3 ADRA1A PTMA API5 KIRREL1 KCNQ1DN
IL12A KLHL9 COPZ1 NHLRC2 DTNA INHBE MTMR1 HEXIM1 HTR3A IFNA14 ASB4 DLEC1 ITGB4 PLA2G2E NR0B2 CXCR4 BAG3 MARS1 COL10A1 KCNQ2 CALHM2 CALY CDK5R1 COL16A1 CD4
IL16 KCND3 IPPK GJB5 COMMD8

Gene list: CPC016 ASC 24H-brimonidine-10.0
